# PRKACB knockdown 96h PC3

Organism: Homo sapiens
Source: Enrichr library L1000 Kinase and GPCR Perturbations
Set type: genes differentially expressed after knockdown, knockout, mutation or overexpression of the named gene
Resource: https://clue.io/

Up-regulated or higher (300):
A4GNT, ABCC8, ABL1, ACOT11, ACSL6, ACTR8, ADAM20, ADAM22, ADAM30, ADAM5, ADARB2, AFF2, AGFG2, AIPL1, AKIRIN2-AS1, ALDOA, ALLC, APOL5, AQP6, ASB4, ASCL3, ASIC4, ATXN8OS, AVPR1B, AXIN1,
B3GALT1, BAZ2A, BMP10, BMP3, BTN1A1, BTRC, C1orf159, CACFD1, CACNA1F, CANT1, CASP2, CASP9, CBL, CBX8, CCDC87, CCKAR, CCT8L2, CDKN2A-AS1, CDON, CEP164, CEP250, CEP41, CHD2, CHD3, CHRM5,
CHRNA6, CHRNB3, CIITA, CLCN7, CNNM2, CRYGB, CTAGE1, CTAGE11P, CYP2U1, CYRIB, DCC, DIAPH2-AS1, DKFZP434A062, DLK2, DRD2, DRD5, DSCR4, DVL2, E2F1, EDA, EIF2S1, EPB41L5, EPN3, ERN1, FAM153A,
FAM174B, FAM182B, FGF16, FLJ11710, FLJ20712, FMO6P, FOXH1, FOXN3-AS2, FOXO4, FRMD1, FRMD8, G6PC2, GABARAPL3, GFM1, GFRA4, GIPR, GJA9, GLE1, GNRHR, GOLGA6A, GPR137, GPR173, GPR21, GPR3, GPR31,
GRIA4, GRIK2, GRIK3, GRIN2B, GRM5, GRM6, GRM7, GUCA1A, GUCY2F, H2BC13, H3C12, H4C4, HCN4, HCRTR2, HECW1, HHLA1, HOXC11, HR44, HRH2, HRH3, HRH4, HTR4, IFNA10, IFNA14, IFNA16,
IFNA17, IFNA21, IFNA5, IFNA7, IGHG1, IKBKB, IL1RAPL2, ING2, IRF2BP1, JMJD6, KCNA1, KCNJ3, KCNJ5, KCNMB3, KCNV2, KIAA0509, KIAA1654, KIR2DL1, KLHL18, KRT32, KRT35, KRTAP2-4, KRTAP5-9, KSR1, LCOR,
LHCGR, LINC00574, LOC100093698, LOC100506571, LOC100507009, LOC257152, LOC441601, LOC729164, LPCAT3, LYPLA2P1, MAGEC2, MAML3, MAP1A, MAS1, MASP1, MBTPS1, MC2R, MC5R, MGC2889, MIER2, MRTFA, MTERF4, MTMR10, MVK, MYH14,
MYO3A, NAA11, NCOA2, NCOA3, NCR2, NDOR1, NEUROD4, NOP16, NOS1, NOVA2, NOX3, NPFF, NPFFR1, NRF1, NUDT7, NYX, OR10H3, OR11A1, OR12D3, OR1D2, OR1G1, OR2B2, OR2C1, OR2J3, OR2S2,
OR5I1, OR7C2, OR7E24, OSBPL7, P2RX6, P2RY4, PAPPA2, PAX1, PAX4, PCDHGB5, PKDREJ, PLAAT2, PLXNB3, POM121L2, PPBPP2, PPFIBP2, PREX2, PRKCE, PROP1, PROZ, PRR3, PRRG3, PRX, PSMD5, PVT1,
RALGPS1, RBMY2FP, RCVRN, RECQL5, REG1CP, RHPN1-AS1, RIMS2, RNF122, RPL34, RPL7, RPS14, RPS16, RPS17, RPS3A, RPS6KA6, RPS7, RPUSD2, RRH, SAA3P, SAG, SCAND2P, SCN10A, SIK2, SIPA1L3, SIRT6,
SLC22A11, SLC22A13, SLC22A14, SLC24A2, SLC25A30, SLC2A4, SLC39A9, SLC5A7, SMG6, SMG7, SMIM2, SNTB1, SNX13, SPACA1, SPHK2, SPIN2A, SPR, SPTBN5, SQSTM1, SRGAP3, SSTR3, SSX7, TAAR2, TAAR3P, TAF4,
TAS2R1, TAS2R4, TBX4, TEC, TEX15, TMEM143, TMEM70, TPP1, TRIM3, TRPM3, TRPV5, TTC21B, TUBA8, UBC, USP29, USP49, VENTXP1, XCR1, YY2, ZNF154, ZNF287, ZNF446, ZNF586, ZSCAN32, ZSWIM1

Down-regulated or lower (300):
ACOT9, ADAM3A, ADRA1A, ADRA1D, ADRB1, AGFG1, AGRP, AKAP5, ALDOAP2, AMELX, ANKRD36BP2, ANKS1B, ANXA2, APH1B, ARPP19, ASIP, ASMT, ATF7IP, ATP6V0A2, ATP9B, ATXN3, BCAP31, BLZF1, BRAP, BRSK2,
BTBD7, BTC, C22orf31, CACNA1G, CAMKK2, CBARP, CBY1, CCAR2, CCDC181, CCDC40, CDC42EP2, CDH20, CDH8, CDK1, CDKL5, CDY1, CENPE, CFAP43, CFAP46, CLDN11, CMKLR1, CNGB1, CNGB3, CNTN2, COL13A1,
COPB2, CRH, CRYBA1, CRYGC, CSF2RA, CT62, CYP2A7P1, CYSLTR1, DCAF13, DCAKD, DHRS7, DHX57, DKKL1, DLGAP1, DMRT1, DNAJC28, DPYSL4, DRD3, DTNB, EDDM3A, EEF1G, EFCAB6, ELAC1, ELOA2, ELOVL6,
EMILIN2, ERCC6L, FABP5, FAM149B1, FBXO22, FBXO24, FBXO40, FEZF2, FFAR2, FGF8, FLJ13224, FN3K, FOXD3, FPR1, FPR2, FSCN2, GATB, GBX2, GDNF, GFRA2, GGCX, GNGT1, GPR135, GPR50, GRIP1,
GRK4, GRM1, GSC2, GSG1, H1-1, H2AC15, H2BC3, H4C13, HCRT, HES2, HGC6.3, HOXA2, HOXB3, HS3ST3B1, HTR7, HTR7P1, HTT, ICOSLG, IFNA6, IL18BP, IMPG1, INVS, IRGC, IRS4, ITFG2,
ITGB1, JHY, KCNC2, KCNH6, KCNIP2, KDM4D, KHDC4, KLF8, KLHL1, KNL1, KRT8, KRT8P12, LBX1, LHX5, LILRA3, LINC00837, LLGL1, LOC100130741, LOC100131298, LOC100507164, LOC220077, LOC646934, LPAL2, LZTS1, MAG,
MAGEB3, MAPK11, MAPK1IP1L, MARK2, MCF2, MCM3, MEF2A, MIP, MIR622, MLH3, MOG, MON2, MTSS2, MYBL2, MYEF2, MYH13, NABP1, NACA2, NAG18, NDUFAF5, NECTIN1, NEUROG2, NF2, NIN, NIPSNAP1,
NKX2-5, NKX2-8, NKX6-1, NME6, NMUR1, NR2C1, NRG2, NUP85, OAZ3, OSM, OTUB2, OXT, PAX7, PBOV1, PCDHGB6, PCYT1B, PDE12, PGAM2, PGK2, PKD2L2, PLEKHH3, PMS2P4, POP4, PPARD, PPIAL4A,
PPP1R37, PPP2R5D, PPP4R2, PRDM16, PRM1, PRM2, PRMT2, PRMT8, PRR14L, PURG, PYGO1, RAB9BP1, RAD21L1, RAI1, RASSF8, RBBP9, RBMS2, RBMXL2, REEP2, RER1, RHEB, RIN3, RNF126P1, RNF32, RPGRIP1L,
RPL13A, RPL17, RPL3L, RPLP0, RPN1, RRP1B, RS1, RTN4, S1PR2, SBF1, SCNN1G, SDHB, SEC22A, SERGEF, SF3A1, SHANK1, SLC11A1, SLC13A2, SLC16A8, SLC18A3, SLC25A31, SMG7-AS1, SMYD3, SOX14, SOX30,
SP3P, SPATA1, SPATA31C2, SPATA7, SPEF1, SPTLC3, SSTR5, ST3GAL2, STAM2, STAMBP, STX11, SYNGR4, TACR3, TBC1D22B, TBL1Y, TCP11, TCP11L1, TECPR2, TEDAR, THOC5, TIGD6, TLR8, TLX2, TNP1, TNP2,
TP53TG5, TRBC2, TRPC3, TRPC5, TRPC7, TSC22D2, TSSK1B, TTTY2, TXNRD3, UBE2C, UBTD1, VAPB, VHL, VSX1, WNT1, WNT8B, YME1L1, ZBTB32, ZNF254, ZNF391, ZNF41, ZNF442, ZNF614, ZPR1P1, ZXDB
